# BRD-K86231656_tert-butyl 4-(benzo[d]thiazol-2-yl)phenyl(methyl)carbamate GSuz-2_MCF7_24.0_h_10.0_um

Organism: Homo sapiens
Source: Harmonizome dataset LINCS L1000 CMAP Signatures of Differentially Expressed Genes for Small Molecules
Set type: small molecule perturbation
Association: gene-small molecule associations by differential expression of gene following small molecule perturbation
Measurement: gene expression by L1000 assay

Increased expression (68):
- 1060P11.3
- ABCC3 (ATP binding cassette subfamily C member 3)
- ABHD4 (abhydrolase domain containing 4, N-acyl phospholipase B)
- ACADVL (acyl-CoA dehydrogenase very long chain)
- AKR1B10 (aldo-keto reductase family 1 member B10)
- AKR1C1 (aldo-keto reductase family 1 member C1)
- AKR1C2 (aldo-keto reductase family 1 member C2)
- AKR1C3 (aldo-keto reductase family 1 member C3)
- ALDH1A2 (aldehyde dehydrogenase 1 family member A2)
- ATF3 (activating transcription factor 3)
- ATP1B1 (ATPase Na+/K+ transporting subunit beta 1)
- BASP1 (brain abundant membrane attached signal protein 1)
- BAX (BCL2 associated X, apoptosis regulator)
- BTG2 (BTG anti-proliferation factor 2)
- CDKN1A (cyclin dependent kinase inhibitor 1A)
- CLU (clusterin)
- CPA3 (carboxypeptidase A3)
- CRISPLD2 (cysteine rich secretory protein LCCL domain containing 2)
- CXCL8 (C-X-C motif chemokine ligand 8)
- CYP1B1 (cytochrome P450 family 1 subfamily B member 1)
- DACH1 (dachshund family transcription factor 1)
- DDB2 (damage specific DNA binding protein 2)
- DDIT4 (DNA damage inducible transcript 4)
- DNMBP (dynamin binding protein)
- EMP1 (epithelial membrane protein 1)
- ERBB2 (erb-b2 receptor tyrosine kinase 2)
- FCGBP (Fc gamma binding protein)
- FDXR (ferredoxin reductase)
- FOSL1 (FOS like 1, AP-1 transcription factor subunit)
- GAA (alpha glucosidase)
- GADD45A (growth arrest and DNA damage inducible alpha)
- GPX2 (glutathione peroxidase 2)
- HOXA10 (homeobox A10)
- INTS3 (integrator complex subunit 3)
- JAG1 (jagged canonical Notch ligand 1)
- LY6D (lymphocyte antigen 6 family member D)
- MARCKSL1 (MARCKS like 1)
- MX2 (MX dynamin like GTPase 2)
- NAMPT (nicotinamide phosphoribosyltransferase)
- NEBL (nebulette)
- NEFH (neurofilament heavy chain)
- NID1 (nidogen 1)
- OLFM4 (olfactomedin 4)
- PGLS (6-phosphogluconolactonase)
- PIR (pirin)
- PMEPA1 (prostate transmembrane protein, androgen induced 1)
- RAP1GAP (RAP1 GTPase activating protein)
- RRP12 (ribosomal RNA processing 12 homolog)
- SELENOP (selenoprotein P)
- SERPINB5 (serpin family B member 5)
- SESN1 (sestrin 1)
- SLC1A4 (solute carrier family 1 member 4)
- SLC7A11 (solute carrier family 7 member 11)
- SOX9 (SRY-box transcription factor 9)
- SRPX (sushi repeat containing protein X-linked)
- TBX3 (T-box transcription factor 3)
- TFAP2A (transcription factor AP-2 alpha)
- TIPARP (TCDD inducible poly(ADP-ribose) polymerase)
- TP53I3 (tumor protein p53 inducible protein 3)
- TRIM16 (tripartite motif containing 16)
- TRIM22 (tripartite motif containing 22)
- TRIM29 (tripartite motif containing 29)
- TSC22D3 (TSC22 domain family member 3)
- TSKU (tsukushi, small leucine rich proteoglycan)
- TXNRD1 (thioredoxin reductase 1)
- VIM (vimentin)
- WDR45 (WD repeat domain 45)
- ZMAT3 (zinc finger matrin-type 3)

Decreased expression (45):
- CDCA8 (cell division cycle associated 8)
- GINS2 (GINS complex subunit 2)
- NUSAP1 (nucleolar and spindle associated protein 1)
- RAP2C (RAP2C, member of RAS oncogene family)
- H2BC12L (H2B clustered histone 12 like)
- POLE2 (DNA polymerase epsilon 2, accessory subunit)
- SMC4 (structural maintenance of chromosomes 4)
- KRT23 (keratin 23)
- PLK1 (polo like kinase 1)
- BUB1 (BUB1 mitotic checkpoint serine/threonine kinase)
- PRKAR2B (protein kinase cAMP-dependent type II regulatory subunit beta)
- MELK (maternal embryonic leucine zipper kinase)
- KIF14 (kinesin family member 14)
- ENPP2 (ectonucleotide pyrophosphatase/phosphodiesterase 2)
- MKI67 (marker of proliferation Ki-67)
- CCNA2 (cyclin A2)
- CDK1 (cyclin dependent kinase 1)
- SPC25 (SPC25 component of NDC80 kinetochore complex)
- H1-2 (H1.2 linker histone, cluster member)
- TSPAN13 (tetraspanin 13)
- H2BC12 (H2B clustered histone 12)
- MYBL1 (MYB proto-oncogene like 1)
- TPX2 (TPX2 microtubule nucleation factor)
- NRGN (neurogranin)
- KIF23 (kinesin family member 23)
- RHOBTB3 (Rho related BTB domain containing 3)
- DPP4 (dipeptidyl peptidase 4)
- PLK4 (polo like kinase 4)
- CALU (calumenin)
- CA2 (carbonic anhydrase 2)
- CEP55 (centrosomal protein 55)
- ATAD2 (ATPase family AAA domain containing 2)
- PBK (PDZ binding kinase)
- MCM10 (minichromosome maintenance 10 replication initiation factor)
- MSRA (methionine sulfoxide reductase A)
- CDCA3 (cell division cycle associated 3)
- ANP32E (acidic nuclear phosphoprotein 32 family member E)
- CDKN2C (cyclin dependent kinase inhibitor 2C)
- GTSE1 (G2 and S-phase expressed 1)
- CENPA (centromere protein A)
- PCMT1 (protein-L-isoaspartate (D-aspartate) O-methyltransferase)
- TMPO (thymopoietin)
- EMP2 (epithelial membrane protein 2)
- DLGAP5 (DLG associated protein 5)
- SFRP1 (secreted frizzled related protein 1)
